Set: CRCGN013_HEPG2_24H:O09
Species: Homo sapiens
Database: Harmonizome dataset Carcinogenome Chemical Perturbation Carcinogenicity Signatures
Description: isobutyraldehyde 10.2 um perturbation at 24 h in HEPG2 (Carcinogenome)
Set type: small molecule perturbation
Association: gene-small molecule perturbation associations by differential expression of gene following small molecule perturbation
Measurement: gene expression by L1000 assay

Increased expression (35):
PPARG INPP4B LCN2 TGFBR2 EZH2 CEBPZ BAX PPP1R13B TCTA NOL3 GFOD1 TPD52L2 KIF20A RRAGA SPRED2 GPATCH8 ZNF274 WDR70 SMARCD2 FZD7 EML3 HDGFL3 PRR15L NT5DC2 IKZF1
SERPINE2 TRAP1 COG4 RNF103-CHMP3 VPS45 PPP2R5E MMP2 ZFYVE21 PPWD1 DROSHA

Decreased expression (30):
- IARS2 (isoleucyl-tRNA synthetase 2, mitochondrial)
- CD320 (CD320 molecule)
- ARID5B (AT-rich interaction domain 5B)
- OXA1L (OXA1L mitochondrial inner membrane insertase)
- ZW10 (zw10 kinetochore protein)
- ATP6V0B (ATPase H+ transporting V0 subunit b)
- EGF (epidermal growth factor)
- SLC35F2 (solute carrier family 35 member F2)
- WASHC4 (WASH complex subunit 4)
- HERPUD1 (homocysteine inducible ER protein with ubiquitin like domain 1)
- G3BP1 (G3BP stress granule assembly factor 1)
- PSMG1 (proteasome assembly chaperone 1)
- EBNA1BP2 (EBNA1 binding protein 2)
- TM9SF2 (transmembrane 9 superfamily member 2)
- CAB39 (calcium binding protein 39)
- LSM6 (LSM6 homolog, U6 small nuclear RNA and mRNA degradation associated)
- SCAND1 (SCAN domain containing 1)
- MAP4K4 (mitogen-activated protein kinase kinase kinase kinase 4)
- CRYZ (crystallin zeta)
- SLC7A5 (solute carrier family 7 member 5)
- GNAS (GNAS complex locus)
- IGF2BP2 (insulin like growth factor 2 mRNA binding protein 2)
- ELAC2 (elaC ribonuclease Z 2)
- TCTN1 (tectonic family member 1)
- GDPD5 (glycerophosphodiester phosphodiesterase domain containing 5)
- CTC1 (CST telomere replication complex component 1)
- RALA (RAS like proto-oncogene A)
- LSM5 (LSM5 homolog, U6 small nuclear RNA and mRNA degradation associated)
- SESN1 (sestrin 1)
- MTFR1 (mitochondrial fission regulator 1)
